Organism: Homo sapiens
Source: Harmonizome dataset NIBR DRUG-seq U2OS MoA Box Gene Expression Profiles
Set type: drug perturbation
Association: gene-drug perturbation associations by differential expression of gene following drug perturbation
Measurement: gene expression by RNA-seq

Increased expression (6):
MYL2 TMEM258 PTP4A3 RPL28 KISS1 ATP6V0B

Decreased expression (2):
RAB7B L1CAM

Gene list: BA-39-HG26_0.1uM
Dose=0.1uM, Methoxsalen, Cytochrome P450 CYP1A2 Inhibitors;DNA-Damaging Drugs targeting CYP1A2 (Novartis, 4114)
Link: https://pubchem.ncbi.nlm.nih.gov/compound/4114
